Organism: Homo sapiens
Source: Harmonizome dataset CM4AI KOLF21J CRISPRi Gene Perturbation Atlas
Set type: gene perturbation
Association: gene-gene perturbation associations by differential expression of gene A following perturbation of gene B
Measurement: gene expression by RNA-seq

Increased expression (237):
IL11RA, BTLA, GPR151, OR10A2, VSTM2A, MTTP, SLC22A13, NPSR1, APOA2, CSMD3, DMRTC1B, TRIM15, FABP1, CELF6, PDE6A, TNFRSF13B, FGF21, EQTN, USP26, AKR7L, OR52H1, SLC26A1, ADGRE1, GNLY, SCNN1G,
SPINT3, TRPV3, CHRNB3, PNLDC1, ALDH8A1, FGF5, CCDC83, PRSS22, HRG, NR2F2, GALP, CD33, IMPG1, ETV7, TMC8, ADAMTSL2, GUCY2F, GNAT3, SMIM9, CPB2, C8orf74, NPIPA8, WNT8B, MISP, BFSP2,
LOXL4, EXOC1L, MYH1, KRT86, FOXN4, PDC, APOBEC3H, PAPOLB, GC, XKR3, UGT2B7, HTR3C, AANAT, ST6GALNAC1, ALDOB, SYT15B, C17orf113, H3C13, SPAAR, ACP7, DNAAF6, RTL5, CBLIF, TMEM275, ANGPTL8,
ARL14EPL, GPR84, OR10AG1, CCDC13, KLHL33, PCDHA1, ATP13A4, ISM2, EPCIP, GPR75, CCDC116, CD274, AGTR1, EDAR, FCER2, CBLN3, TAS1R1, OR2D3, BARX2, GSC, EXOC3L1, RASAL3, KCNT1, PDE1C, CCDC92,
OR2A14, SOX1, LPA, ITGAM, EBLN1, SYNE3, BTNL2, CRYBB2, CYSLTR1, KLF2, GOLGA6C, TRIM50, OR56A4, CT55, FCN1, DYTN, ADAM2, CCDC154, LRRC43, TMEM132E, KCNK7, NIM1K, C2CD4B, LMOD2, C11orf42,
PLA2G2A, KCNA7, CPN2, FKBP1C, DRC7, TEX26, ART4, DND1, NOBOX, MUC19, FBXO40, ZFP92, EPGN, HTR1B, SIGLEC15, DLX2, TMEM31, MAGEB17, NKPD1, PRRX1, TAS2R43, ABCA10, FRMPD2, SLC51B, PTCRA,
PIK3C2G, TGM3, FITM1, ADRA1B, BPIFC, TMEM156, TMPRSS12, ZNF534, TEX35, ATP6V0D2, GPR149, CCDC158, FZD2, NECAB2, CDK17, ENTPD2, LRRC3, SCARF1, OR2H2, GJA9, BCL2L10, TMEM102, CRYGS, SEMA4F, SYF2,
TMEM100, PLXNA4, CFAP43, DNAJC12, PAQR6, EGFL6, SLC17A9, CACUL1, VPS51, DHX15, PSMB6, BMP4, PDCD6IP, RWDD3, ATP5PD, FZD8, EML1, RNASEH2C, ATP9B, BMPR2, ARGFX, ANKRD65, PLBD1, PEX10, SLC9B1,
GOLGA8A, SCIN, FOXA2, USP47, UBE2Z, SLC35F2, ANKRD31, GRIK1, PTRH2, ARMCX1, RIMS3, PHLDA3, SREK1, MAPK12, GUK1, PTPRD, AGPAT3, E2F5, STRA6, FAM184A, DNAJB5, MTF2, SAMD4B, ALG11, PAK1,
COP1, MARK1, TLN1, MED24, RHOT1, TAF6, TRIM71, AGGF1, NDE1, LPL, CLK3, ZNF701

Decreased expression (109):
- TSKS (testis specific serine kinase substrate)
- KCNIP2 (potassium voltage-gated channel interacting protein 2)
- TTLL13 (tubulin tyrosine ligase like 13)
- SLC37A2 (solute carrier family 37 member 2)
- GPRASP3 (G protein-coupled receptor associated sorting protein family member 3)
- SMIM31 (small integral membrane protein 31)
- TICAM1 (TIR domain containing adaptor molecule 1)
- SMTNL1 (smoothelin like 1)
- WDR64 (WD repeat domain 64)
- MYCT1 (MYC target 1)
- FRMPD1 (FERM and PDZ domain containing 1)
- HEY1 (hes related family bHLH transcription factor with YRPW motif 1)
- MMP28 (matrix metallopeptidase 28)
- HMGCLL1 (3-hydroxy-3-methylglutaryl-CoA lyase like 1)
- MYH3 (myosin heavy chain 3)
- MRC1 (mannose receptor C-type 1)
- MPL (MPL proto-oncogene, thrombopoietin receptor)
- MAMDC4 (MAM domain containing 4)
- LTBP2 (latent transforming growth factor beta binding protein 2)
- ENTPD3 (ectonucleoside triphosphate diphosphohydrolase 3)
- SVEP1 (sushi, von Willebrand factor type A, EGF and pentraxin domain containing 1)
- CCR6 (C-C motif chemokine receptor 6)
- F2RL2 (coagulation factor II thrombin receptor like 2)
- IRF2-DT (IRF2 divergent transcript)
- GABRA4 (gamma-aminobutyric acid type A receptor subunit alpha4)
- TSPAN8 (tetraspanin 8)
- RASD1 (ras related dexamethasone induced 1)
- ZNF99 (zinc finger protein 99)
- STRIT1 (small transmembrane regulator of ion transport 1)
- SLC9A2 (solute carrier family 9 member A2)
- H3C14 (H3 clustered histone 14)
- P2RX1 (purinergic receptor P2X 1)
- TMEM248 (transmembrane protein 248)
- FBXL3 (F-box and leucine rich repeat protein 3)
- CCL2 (C-C motif chemokine ligand 2)
- LCN2 (lipocalin 2)
- RGS19 (regulator of G protein signaling 19)
- GOLT1B (golgi transport 1B)
- C4orf33 (chromosome 4 open reading frame 33)
- CLSTN2 (calsyntenin 2)
- TMCO1 (transmembrane and coiled-coil domains 1)
- PLAC8L1 (PLAC8 like 1)
- MAOB (monoamine oxidase B)
- FBLN5 (fibulin 5)
- NAGS (N-acetylglutamate synthase)
- HTRA3 (HtrA serine peptidase 3)
- ATRAID (all-trans retinoic acid induced differentiation factor)
- TTC21A (tetratricopeptide repeat domain 21A)
- ZNF446 (zinc finger protein 446)
- TEDC1 (tubulin epsilon and delta complex 1)
- KIF14 (kinesin family member 14)
- DNAAF2 (dynein axonemal assembly factor 2)
- PPP1R3B (protein phosphatase 1 regulatory subunit 3B)
- GTF2H4 (general transcription factor IIH subunit 4)
- GALK1 (galactokinase 1)
- SPRYD4 (SPRY domain containing 4)
- CATSPER2 (cation channel sperm associated 2)
- KLHL14 (kelch like family member 14)
- EIF2B3 (eukaryotic translation initiation factor 2B subunit gamma)
- P2RY12 (purinergic receptor P2Y12)
- KPNA3 (karyopherin subunit alpha 3)
- RWDD1 (RWD domain containing 1)
- ZNF780B (zinc finger protein 780B)
- POLD2 (DNA polymerase delta 2, accessory subunit)
- GUF1 (GTP binding elongation factor GUF1)
- ZNF746 (zinc finger protein 746)
- VMA22 (vacuolar ATPase assembly factor VMA22)
- SCN9A (sodium voltage-gated channel alpha subunit 9)
- NUP62CL (nucleoporin 62 C-terminal like)
- TRIM54 (tripartite motif containing 54)
- WFDC1 (WAP four-disulfide core domain 1)
- ALDH1A2 (aldehyde dehydrogenase 1 family member A2)
- KLRB1 (killer cell lectin like receptor B1)
- RIPK4 (receptor interacting serine/threonine kinase 4)
- TFF3 (trefoil factor 3)
- DNAAF8 (dynein axonemal assembly factor 8)
- OTOGL (otogelin like)
- LDLR (low density lipoprotein receptor)
- APH1A (aph-1A gamma-secretase subunit)
- DRAXIN (dorsal inhibitory axon guidance protein)
- POLR3H (RNA polymerase III subunit H)
- NR4A1 (nuclear receptor subfamily 4 group A member 1)
- SLC25A3 (solute carrier family 25 member 3)
- METTL5 (methyltransferase 5, N6-adenosine)
- COQ10A (coenzyme Q10A)
- POLR3K (RNA polymerase III subunit K)
- BTBD1 (BTB domain containing 1)
- PRR14L (proline rich 14 like)
- BTBD2 (BTB domain containing 2)
- LDHD (lactate dehydrogenase D)
- PANX2 (pannexin 2)
- MCM7 (minichromosome maintenance complex component 7)
- ETS2 (ETS proto-oncogene 2, transcription factor)
- PAIP2 (poly(A) binding protein interacting protein 2)
- STXBP6 (syntaxin binding protein 6)
- CIBAR1 (CBY1 interacting BAR domain containing 1)
- RHBDD2 (rhomboid domain containing 2)
- TMEM154 (transmembrane protein 154)
- TRIB2 (tribbles pseudokinase 2)
- TMC1 (transmembrane channel like 1)
- WSCD1 (WSC domain sialate O sulfotransferase 1)
- TCEA2 (transcription elongation factor A2)
- MOV10 (Mov10 RNA helicase)
- PLK1 (polo like kinase 1)
- MYL6B (myosin light chain 6B)
- MPDZ (multiple PDZ domain crumbs cell polarity complex component)
- FADS2 (fatty acid desaturase 2)
- ZNF419 (zinc finger protein 419)
- PRRC1 (proline rich coiled-coil 1)

Gene list: FOXP3
forkhead box P3. The protein encoded by this gene is a member of the forkhead/winged-helix family of transcriptional regulators. Defects in this gene are the cause of immunodeficiency polyendocrinopathy, enteropathy, X-linked syndrome (IPEX), also known as X-linked autoimmunity-immunodeficiency syndrome. Alternatively spliced transcript variants encoding different isoforms have been identified. [provided by RefSeq, Jul 2008] (NCBI Entrez Gene Database, 50943)
